Organism: Homo sapiens
Source: Harmonizome dataset CMAP Signatures of Differentially Expressed Genes for Small Molecules
Set type: small molecule perturbation
Association: gene-small molecule associations by differential expression of gene following small molecule perturbation
Measurement: gene expression by microarray

Increased expression (100):
- USP20 (ubiquitin specific peptidase 20)
- API5 (apoptosis inhibitor 5)
- PTAFR (platelet activating factor receptor)
- N4BP2L2 (NEDD4 binding protein 2 like 2)
- ELK1 (ETS transcription factor ELK1)
- CERT1 (ceramide transporter 1)
- TRD (T cell receptor delta locus)
- GRK6 (G protein-coupled receptor kinase 6)
- NAA80 (N-alpha-acetyltransferase 80, NatH catalytic subunit)
- SUPT6H (SPT6 homolog, histone chaperone and transcription elongation factor)
- KCNJ14 (potassium inwardly rectifying channel subfamily J member 14)
- HFE (homeostatic iron regulator)
- RHBDF1 (rhomboid 5 homolog 1)
- GLI3 (GLI family zinc finger 3)
- SLC1A5 (solute carrier family 1 member 5)
- TSPYL2 (TSPY like 2)
- SIRT6 (sirtuin 6)
- NEFH (neurofilament heavy chain)
- CHKA (choline kinase alpha)
- UBL3 (ubiquitin like 3)
- ZNF280D (zinc finger protein 280D)
- PIEZO1 (piezo type mechanosensitive ion channel component 1 (Er blood group))
- TPI1 (triosephosphate isomerase 1)
- OSBP (oxysterol binding protein)
- TMBIM1 (transmembrane BAX inhibitor motif containing 1)
- METTL13 (methyltransferase 13, eEF1A N-terminus and K55)
- CENPI (centromere protein I)
- MPZ (myelin protein zero)
- CANT1 (calcium activated nucleotidase 1)
- NIPBL (NIPBL cohesin loading factor)
- HOXC11 (homeobox C11)
- EXOC5 (exocyst complex component 5)
- EP300 (EP300 lysine acetyltransferase)
- RANBP3 (RAN binding protein 3)
- TNKS2 (tankyrase 2)
- SMG5 (SMG5 nonsense mediated mRNA decay factor)
- ACAN (aggrecan)
- DIDO1 (death inducer-obliterator 1)
- SCD (stearoyl-CoA desaturase)
- DEAF1 (DEAF1 transcription factor)
- CYLD (CYLD lysine 63 deubiquitinase)
- SEC23IP (SEC23 interacting protein)
- MAP2K6 (mitogen-activated protein kinase kinase 6)
- SLC35E3 (solute carrier family 35 member E3)
- NUDT4 (nudix hydrolase 4)
- CHD1L (chromodomain helicase DNA binding protein 1 like)
- MBOAT7 (membrane bound acylglycerophosphatidylinositol O-acyltransferase MBOAT7)
- DBF4B (DBF4B-CDC7 kinase regulatory subunit)
- ARID1A (AT-rich interaction domain 1A)
- HLA-F (major histocompatibility complex, class I, F)
- ATP6V1A (ATPase H+ transporting V1 subunit A)
- KIFC1 (kinesin family member C1)
- INPP4A (inositol polyphosphate-4-phosphatase type I A)
- GOLM1 (golgi membrane protein 1)
- ACOT11 (acyl-CoA thioesterase 11)
- LMAN2L (lectin, mannose binding 2 like)
- CLK1 (CDC like kinase 1)
- CAST (calpastatin)
- BTN2A1 (butyrophilin subfamily 2 member A1)
- DRG2 (developmentally regulated GTP binding protein 2)
- GNA13 (G protein subunit alpha 13)
- BBX (BBX high mobility group box domain containing)
- SIDT2 (SID1 transmembrane family member 2)
- CDK19 (cyclin dependent kinase 19)
- CHAF1A (chromatin assembly factor 1 subunit A)
- LRRFIP2 (LRR binding FLII interacting protein 2)
- CDC25C (cell division cycle 25C)
- GJB1 (gap junction protein beta 1)
- ZKSCAN1 (zinc finger with KRAB and SCAN domains 1)
- VPS13D (vacuolar protein sorting 13 homolog D)
- PCSK7 (proprotein convertase subtilisin/kexin type 7)
- SPN (sialophorin)
- N4BP1 (NEDD4 binding protein 1)
- PAX1 (paired box 1)
- KLC1 (kinesin light chain 1)
- DHX38 (DEAH-box helicase 38)
- EXOSC2 (exosome component 2)
- GNS (glucosamine (N-acetyl)-6-sulfatase)
- HCAR3 (hydroxycarboxylic acid receptor 3)
- BICDL1 (BICD family like cargo adaptor 1)
- SH3BP2 (SH3 domain binding protein 2)
- MBD3 (methyl-CpG binding domain protein 3)
- ATP6V0A2 (ATPase H+ transporting V0 subunit a2)
- IDH1 (isocitrate dehydrogenase (NADP(+)) 1)
- USP10 (ubiquitin specific peptidase 10)
- BMAL1 (basic helix-loop-helix ARNT like 1)
- CASP4 (caspase 4)
- KDM5A (lysine demethylase 5A)
- PDCD2 (programmed cell death 2)
- GPSM2 (G protein signaling modulator 2)
- GMCL1 (germ cell-less 1, spermatogenesis associated)
- RIN1 (Ras and Rab interactor 1)
- H2BC5 (H2B clustered histone 5)
- MAPK13 (mitogen-activated protein kinase 13)
- TCF4 (transcription factor 4)
- ZNF350 (zinc finger protein 350)
- GDPD3 (glycerophosphodiester phosphodiesterase domain containing 3)
- CBY1 (chibby 1, beta catenin antagonist)
- EXD2 (exonuclease 3'-5' domain containing 2)
- GNG3 (G protein subunit gamma 3)

Decreased expression (99):
- CLDN15 (claudin 15)
- CCDC25 (coiled-coil domain containing 25)
- ZMYM3 (zinc finger MYM-type containing 3)
- SLN (sarcolipin)
- ERO1A (endoplasmic reticulum oxidoreductase 1 alpha)
- PLCD1 (phospholipase C delta 1)
- IFIT1 (interferon induced protein with tetratricopeptide repeats 1)
- EIF2AK2 (eukaryotic translation initiation factor 2 alpha kinase 2)
- SPEF1 (sperm flagellar and cilia associated 1)
- CAPG (capping actin protein, gelsolin like)
- MAPK10 (mitogen-activated protein kinase 10)
- P2RY6 (pyrimidinergic receptor P2Y6)
- LYZ (lysozyme)
- CD82 (CD82 molecule)
- POLE (DNA polymerase epsilon, catalytic subunit)
- ACOT8 (acyl-CoA thioesterase 8)
- ZNF282 (zinc finger protein 282)
- CHRNA6 (cholinergic receptor nicotinic alpha 6 subunit)
- CEND1 (cell cycle exit and neuronal differentiation 1)
- PCDHGB5 (protocadherin gamma subfamily B, 5)
- TOE1 (target of EGR1, exonuclease)
- WRAP73 (WD repeat containing, antisense to TP73)
- TSPAN32 (tetraspanin 32)
- L2HGDH (L-2-hydroxyglutarate dehydrogenase)
- ISG15 (ISG15 ubiquitin like modifier)
- VSIG4 (V-set and immunoglobulin domain containing 4)
- MRPL52 (mitochondrial ribosomal protein L52)
- DNAJB14 (DnaJ heat shock protein family (Hsp40) member B14)
- LYPLA2P1 (LYPLA2 pseudogene 1)
- FGL1 (fibrinogen like 1)
- CCNP (cyclin P)
- TERT (telomerase reverse transcriptase)
- MBIP (MAP3K12 binding inhibitory protein 1)
- XKR8 (XK related 8)
- CIC (capicua transcriptional repressor)
- SGTA (small glutamine rich tetratricopeptide repeat co-chaperone alpha)
- UBIAD1 (UbiA prenyltransferase domain containing 1)
- ANKRD28 (ankyrin repeat domain 28)
- MMACHC (metabolism of cobalamin associated C)
- CEP170B (centrosomal protein 170B)
- CCDC88C (coiled-coil and HOOK domain protein 88C)
- EXOSC10 (exosome component 10)
- KLHL21 (kelch like family member 21)
- DRD5 (dopamine receptor D5)
- MPV17 (mitochondrial inner membrane protein MPV17)
- SERPINE2 (serpin family E member 2)
- RAD9A (RAD9 checkpoint clamp component A)
- CNP (2',3'-cyclic nucleotide 3' phosphodiesterase)
- ABHD11 (abhydrolase domain containing 11)
- CDK2AP2 (cyclin dependent kinase 2 associated protein 2)
- DPP3 (dipeptidyl peptidase 3)
- MLPH (melanophilin)
- DDX54 (DEAD-box helicase 54)
- SPX (spexin hormone)
- GSTA4 (glutathione S-transferase alpha 4)
- APOBR (apolipoprotein B receptor)
- GTF2IRD1 (GTF2I repeat domain containing 1)
- SLC7A7 (solute carrier family 7 member 7)
- EPM2AIP1 (EPM2A interacting protein 1)
- MBOAT2 (membrane bound glycerophospholipid O-acyltransferase 2)
- DENND1C (DENN domain containing 1C)
- ENC1 (ectodermal-neural cortex 1)
- TRIM22 (tripartite motif containing 22)
- ALS2CL (ALS2 C-terminal like)
- PRRG4 (proline rich and Gla domain 4)
- DMBT1 (deleted in malignant brain tumors 1)
- GPRIN2 (G protein regulated inducer of neurite outgrowth 2)
- NECAB3 (N-terminal EF-hand calcium binding protein 3)
- ZBTB48 (zinc finger and BTB domain containing 48)
- TMED1 (transmembrane p24 trafficking protein 1)
- EXD3 (exonuclease 3'-5' domain containing 3)
- POGLUT2 (protein O-glucosyltransferase 2)
- MYBL2 (MYB proto-oncogene like 2)
- BBC3 (BCL2 binding component 3)
- DNAJA4 (DnaJ heat shock protein family (Hsp40) member A4)
- INTS11 (integrator complex subunit 11)
- AKR1B1 (aldo-keto reductase family 1 member B)
- NHEJ1 (non-homologous end joining factor 1)
- ELMO1 (engulfment and cell motility 1)
- MAP1S (microtubule associated protein 1S)
- NOTCH1 (notch receptor 1)
- DEF8 (differentially expressed in FDCP 8 homolog)
- GALNT6 (polypeptide N-acetylgalactosaminyltransferase 6)
- TP53BP1 (tumor protein p53 binding protein 1)
- TCTA (T cell leukemia translocation altered)
- HSPA4L (heat shock protein family A (Hsp70) member 4 like)
- SETD1B (SET domain containing 1B, histone lysine methyltransferase)
- CA9 (carbonic anhydrase 9)
- TINF2 (TERF1 interacting nuclear factor 2)
- SNX15 (sorting nexin 15)
- OR1D2 (olfactory receptor family 1 subfamily D member 2)
- SLC28A3 (solute carrier family 28 member 3)
- GSTCD (glutathione S-transferase C-terminal domain containing)
- NDUFB6 (NADH:ubiquinone oxidoreductase subunit B6)
- CAPN1 (calpain 1)
- TJP2 (tight junction protein 2)
- RETSAT (retinol saturase)
- FRAT1 (FRAT regulator of Wnt signaling pathway 1)
- JUNB (JunB proto-oncogene, AP-1 transcription factor subunit)

Set: diperodon-1575
